CPC020 HT29 6H-anafranil-10.0
Homo sapiens, Enrichr library LINCS L1000 Chem Pert

Set type: genes differentially expressed after treatment with a drug or compound
Resource: https://clue.io/

Up-regulated or higher (52):
ATP6V0A1, BATF, BRD3OS, BTF3P11, C2CD5, CCDC86, CCL2, CDH3, COL4A3, COPS7B, COPS8, DSG2, DTNA, FBXO7, HAVCR1, IFT81, IL22RA1, IQCH, ITGA2, ITGA4, KAZALD1, KCNK5, KCNMA1, KIF17, LMX1B,
MAP2K2, MTMR7, NBR1, NCR3, NEU2, NOTCH1, NPHP4, NPTN, NRXN2, PATJ, PCBD1, PIGF, PLEKHH3, PPFIBP2, PPID, PRDM5, PRPF18, PTPN13, PTPN22, PVALB, SYNRG, TANC2, TBC1D1, TJAP1, UCP3,
ZFAND5, ZNF329

Down-regulated or lower (30):
ABHD5, ADSL, AMBN, AP3S2, APEH, ARHGAP35, ARPP19, ASAP3, ASMT, ATXN7L1, B3GALT1, BEX4, CACNB1, CASP10, CCL18, CLDN7, CRYZ, DNAL4, FHL2, GABRA4, HCG4B, HEMK1, HNRNPL, IGFBP1, IGFBP2,
IKBKE, LINC00652, PMS2P3, RAI14, RNH1
